Gene list: Terbinafine-2000 mg/kg in CMC-Rat-Liver-3d
Species: Rattus norvegicus
Database: Enrichr library DrugMatrix
Set type: genes differentially expressed in rat or human cells and tissues after a compound
Resource: https://ntp.niehs.nih.gov/drugmatrix/

Up-regulated or higher (313):
Psma6, Ubqln1, Trappc6a, Sorbs1, Rad23b, Clpp, Gsr, Irak1, Tmem134, Psma5, Mrps5, Ptpn21, Ugt2b15, Dph3, Vps29, Decr1, Fmo5, Phb2, Rexo2, Polr2i, Tpsb2, Isca2, Gadd45a, Usp5, Esd,
Atp5f1c, Nudt7, Cyp3a9, Hmga2, Gchfr, Sar1b, Dusp7, Rps10, Rps17, Chpt1, Mlycd, Usp14, Clic2, Fabp1, Psmd12, Cpt1a, Acox1, Rps6, Slc39a4, Rnf10, Suclg1, Ldha, Gstm1, Gsta3, Timm13, Smad5,
Psmb3, Lamtor2, Bag3, Herpud1, Acadl, Mrpl28, Aldh3a2, Rdh16, Zwint, Pgrmc1, Lcn2, Cd36, Acadvl, Aldh6a1, Eif5, Rbis, Akap4, G3bp2, Ivd, Bcap31, Retreg1, Psmd6, As3mt, Lamp2, Cavin3,
Ephx2, Cyp2c6, Erlin1, Ftcd, Nme1, Eci3, Reep6, Prelid1, Coq3, Psmd2, Sephs2, Ndufb8, Rpl6, Use1, Slc48a1, Psmb7, Gsta2, Fbxo21, Glyatl2, Slc3a2, Pcbp1, Timm23, Hmox1, Atp5po, Psma1,
Sult1e1, LOC679725, Hadh, Slc25a33, Nlgn2, Psmc4, Akr1d1, Psmc2, Ndufb11, Dnajc15, Bkgd, Apoa2, UGT1A6, Timm10, Rex1bd, Slc6a13, Fkbp1a, Hdip1, Bckdhb, Ube2b, Mfn2, Dhrs1, Tacr1, Mecr, Cyp1a2,
Serpina10, Ces1e, Nqo1, Pbld1, Sod2, Rpl12, Fmc1, Atp5mc1, Vnn1, Rpsa, Aox1, Bola1, Ifrd1, Mfsd2a, Selenbp1, Atp5f1d, Psmb4, Src, Arf4, Hmgcs1, Tprg1l, Fth1, Hypk, LOC364802, Mrps35,
Clu, Auh, Gstt3, Map2k5, Abcc3, Npm1, Ubl3, Rps20, Tfrc, Tmed10, Acsl4, Crat, Bola3, Xylb, Immt, Azgp1, Emc3, Kti12, Psme1, Crot, Cmpk1, Commd5, Ppm1a, Sod1, Yrdc,
Fh, Ndufa10l1, Bzw1, Aig1, Washc3, Selenof, Adtrp, Rab5if, Gclm, Degs1, Adora3, Alas1, Acbd6, Psmc1, Acsm2, Exosc5, Cox14, Hspa8, Ndufa5, Cyp51, Ugdh, Cmbl, Bri3, Rpl10a, Nedd8,
Enc1, Tmem14c, Acaa2, Cyp1a1, Slc38a3, Comtd1, Pabir1, Slc22a18, Cyp8b1, Eef2, Dnaja2, Rpl39, Lamp1, Slc27a2, Cyb5a, Cpt2, Tsku, Marchf6, Ppcs, Uqcrc2, Inmt, Stbd1, Lyplal1, Rbbp7, Grpel1,
Ephx1, Nptxr, Rpl32, Atp5pb, Wdr18, Adi1, Exosc4, Mrpl16, Mrpl32, Pex11a, Btf3, Psmd3, Cnn3, Slc25a20, Haao, Hacl1, Acaa1b, Sds, Zfp354a, Hspb8, Orm1, Tcp1, Fkbp11, Nr1i2, Cltc,
Canx, Ebpl, Txn1, Cyp2e1, Tmem256, Mrps18b, Ldhal1, Psmb2, Hspe1, Bpnt1, Cstb, Ak3, Prdx1, Serpina3n, Hsd17b2, Ndufa3, Gys2, Ehhadh, Urah, Mrpl17, Hadhb, LOC120102456, Pdcd2, CES5, Timm10b,
Cyp3a18, Slc22a1, Hprt1, Timm8a1, Pold4, RGD1564906, Mdh2, Dhdds, Pck1, Cyp3a23-3a1, Cox19, Creg1, Babam2, Psma4, Hsd3b7, Mif, Fam162a, Tmem223, Akr7a3, Ppp4r3a, Wbp2, Apoo, Psma2, Chchd6, Amacr,
Tmt1a, Etf1, Msantd5, Nipsnap1, Cidea, Acadm, Pnpla2, Mat1a, Acat1, Psme4, C1qbp, Tgoln2

Down-regulated or lower (287):
C13h1orf115, Nrep, Atp5mc3, Cideb, Fbxw5, Tmed7, RGD1309362, Cpb2, Gdi2, Cops9, C4bpb, Clec4f, C1qa, Rdh7, Myh9, Mgat4b, Nt5e, Nsdhl, Itih4, Igfbp3, Gars1, Pon1, Ankrd13c, Col4a1, Cox7b,
Abcb11, Prph, Rida, RGD1565889, Notch2, Npc2, Secisbp2l, Btg2, Id2, Lipc, Carhsp1, Nudt4, Dynlt3, Cyp4f6, Ccdc80, Helz2, Smim14, Kank1, Plpp3, Cyp2f4, Dnase1l3, Napa, Hsd17b6, Ybx1, Eef1b2,
Fasn, Ibsp, Ctsf, Phlda3, Gcgr, Arap1, Adipor2, Glul, Vtn, Gbe1, Nit2, Serpina3m, RGD1561181, Gamt, Alad, Pnp, Arhgef19, Aif1, Ptgr1, Pah, G0s2, Dgat2, Slc34a2, C4bpa, Sptbn1,
Ube2l6, Pklr, Gck, Ppa1, Fetub, Baat, Egfr, Stmn1, Acsl1, Itm2c, Msmo1, Spop, Erp29, Tmem150a, Hao2, Tsc22d1, LOC100910973, Stard10, Oaf, Apoe, Stac3, Pnrc1, Apoa1, Atp5f1a, Serping1,
Oas1k, Mpc1, Inpp5d, Sdc2, Retsat, H1f0, RGD1565157, Gjb1, Dhtkd1, Znrf1, Alas2, Acox2, Avpr1a, Lypla1, Pkdcc, Rnase4, Gnmt, Dpyd, Tmed9, LOC120101643, Selenop, C3, Cops2, Lsr, Ebp,
Mpst, C1qc, Agxt2, Slc39a8, LOC685548, Mrpl15, Abcc6, Enpp1, Prdx4, Khk, Nfe2l2, Lman1, Pmvk, Naxd, Popdc2, Spp2, Rbp1, Atp1b1, Ang, Tars1, Cd302, Ei24, Acss2, Amfr, Tmem176a,
St3gal6, Rab38, Htra1, Ccl6, Cdo1, Glod5, Ttc13, Sigmar1, Fmo1, Asgr1, Otc, Cycs, Xpo7, Upb1, Mgat1, Cth, Pigr, Mgst1, Csad, Rpl29, Serpina3c, Lrp1, Itih3, Snw1, Csrp1,
RT1-Da, Tram1, Txndc15, Comt, Serpind1, Ifngr1, Pts, Ctsc, Ctsh, Smpd1, Taldo1, Rps8, Slc10a1, Sc5d, Jtb, C9, Pdlim1, SULT1C1, Lcat, Gc, Slc19a2, Alb, Pex13, Rps19, Hrg,
F10, Kynu, Atp5mc2, Bmal1, Pecr, Slc37a4, Sparc, Ahcy, Tst, Adhfe1, Ostf1, Ppp1r3c, Arl6ip5, Depp1, Dhrs3, Tpt1, Sult1a1, Slc66a2, Cyp2c11, Trim5, Ca3, Zfp36l1, Gk, Xpc, Rbm39,
Ttn, Fads1, Rarres2, Slc16a1, Tmem254, Irf7, C1qb, Pgk1, Echdc1, Sult2a1, Prodh2, Insig2, Ppdpf, Pc, Macroh2a1, Clpx, Tagln2, Gckr, Sert1, Cyp2c22, Fabp7, Dmgdh, Sdhb, Dio1, Vkorc1,
Dcxr, Mst1, Apcs, C1s, Copz1, Mcee, Cxcl12, Acly, Hspa5, Sumo3, Crem, Maob, Srd5a1, Nr1h4, Apoa5, Usp38, Mtarc2, Calm2, Pon2, Cfi, Raly, Mvd, Dpys, Cd74, Tmpo,
Man1a1, Fgb, Cyp7a1, Fcna, Plg, Hp, Pdia5, Tyrobp, G6pc1, Cp, Abca8a, Klkb1
